Gene list: Acetazolamide_A-172
Species: Homo sapiens
Database: Harmonizome dataset Tahoe Therapeutics Tahoe 100M Perturbation Atlas
Description: Acetazolamide perturbation in A-172 cell line (Tahoe Therapeutics)
Set type: drug perturbation
Association: gene-drug perturbation associations by differential expression of gene following drug perturbation
Measurement: gene expression by RNA-seq

Increased expression (100):
AKAP12, SPARC, ABCA1, ZFP36L1, OGA, DLG1, P4HA1, CYLD, SETD5, KMT2E, FAM107B, INSIG2, HILPDA, COPA, PALM2AKAP2, OPTN, GOLGA4, SPTBN1, FNDC3B, ADAM17, CD109, HIVEP2, MXI1, HSP90AB1, PICALM,
ATP13A3, ELL2, ABCC4, ATP2B4, YWHAG, WAC, LPCAT2, AFDN, ZEB1, ATP2C1, IQGAP1, PTMA, STC1, MMP12, MSN, PDIA3, MYL6, C1orf21, HELZ, HIP1, MLLT10, KCNMA1, BNIP3L, RICTOR, ZNF654,
ERO1A, SKIC3, SNX9, FNBP1L, ESYT2, MYH9, SBF2, MYOF, PLEKHA2, ADM, NR3C1, RAB18, FHIP1A, NT5C2, CSTB, WDFY1, TFG, DTNA, WSB1, RNF24, QKI, SUCO, DIAPH1, UBC, TANC2,
LUC7L3, DDIT4, BCAP31, GLS2, KDM2A, UBA6, C1D, ZFC3H1, PPP1CB, MEF2A, NGLY1, CDK18, RAI1, PIAS1, ERBIN, MIMS1, ABI1, ITSN2, PPP1R15A, RAB10, KIF13A, MMAB, CTBP2, LCOR, GPBP1

Decreased expression (100):
DCBLD2, NAV1, HSPA5, TMSB10, AHNAK, PODXL, LOX, MAP1B, IGFBP3, MX2, CD44, RSAD2, COL5A1, S100A10, ZBTB20, ADAMTS6, STAT1, CACNA2D3, SAMD9, PARP14, MEIS2, RIGI, HLA-B, LOC112694756, GAPDH,
SUCNR1, GLIS3, ZC3HAV1, IFI16, CDH13, SLC38A1, TFPI, HLA-C, KCNQ5, RNF213, IFIT3, FBXL7, MARCKS, COL1A2, IFITM1, THBS2, LMNA, SAMD9L, PRSS23, TPT1, DIRAS3, HS3ST3A1, ZNFX1, CUX1, IFIH1,
EIF2AK2, NDRG1, PXDN, EFNA5, DKK3, SLC39A11, ACTG1, ANXA2, TPM1, LOXL2, CALR, FRMD4A, COL3A1, FUS, IFITM3, SMYD3, TUBB, CCND1, CDK6, NHS, ISG15, DDX60L, NPR2, RRBP1, ACTN4,
EHBP1, SCD, BRIP1, HIVEP3, IMMP2L, PLXNA2, COL5A2, SCLT1, DKK1, SH3KBP1, SEMA5A, NALF1, TUBB4B, ARF1, OSMR, SP100, BSG, ANTXR1, GSE1, CEP112, S100A4, RAD51B, RPS24, CAVIN1, FSTL1
